Gene set: CPC012 MCF7 24H-BRD-K07403598-10.0
Species: Homo sapiens
Database: Enrichr library LINCS L1000 Chem Pert
Set type: genes differentially expressed after treatment with a drug or compound
Resource: https://clue.io/

Up-regulated or higher (90):
- APMAP (adipocyte plasma membrane associated protein)
- PPFIBP2 (PPFIB scaffold protein 2)
- FOXC2 (forkhead box C2)
- ASRGL1 (asparaginase and isoaspartyl peptidase 1)
- MAGOHB (mago homolog B, exon junction complex subunit)
- AP1S1 (adaptor related protein complex 1 subunit sigma 1)
- ANXA2P2 (annexin A2 pseudogene 2)
- PKLR (pyruvate kinase L/R)
- ENSA (endosulfine alpha)
- CEP83 (centrosomal protein 83)
- NALF2 (NALCN channel auxiliary factor 2)
- CAPRIN1 (cell cycle associated protein 1)
- PROS1 (protein S)
- DNAI2 (dynein axonemal intermediate chain 2)
- SNCA (synuclein alpha)
- TRPM3 (transient receptor potential cation channel subfamily M member 3)
- HLA-DRA (major histocompatibility complex, class II, DR alpha)
- TAX1BP1 (Tax1 binding protein 1)
- GUCY1B2 (guanylate cyclase 1 soluble subunit beta 2 (pseudogene))
- CACNA1D (calcium voltage-gated channel subunit alpha1 D)
- PDE4DIP (phosphodiesterase 4D interacting protein)
- CACYBP (calcyclin binding protein)
- ABCF2 (ATP binding cassette subfamily F member 2)
- DBH (dopamine beta-hydroxylase)
- ARHGEF3 (Rho guanine nucleotide exchange factor 3)
- CCL25 (C-C motif chemokine ligand 25)
- DNAJC6 (DnaJ heat shock protein family (Hsp40) member C6)
- ANXA2P1 (annexin A2 pseudogene 1)
- CCR9 (C-C motif chemokine receptor 9)
- TCERG1 (transcription elongation regulator 1)
- KIAA0894
- CACNG5 (calcium voltage-gated channel auxiliary subunit gamma 5)
- ASCL1 (achaete-scute family bHLH transcription factor 1)
- HSD17B11 (hydroxysteroid 17-beta dehydrogenase 11)
- CEP76 (centrosomal protein 76)
- RBM15B (RNA binding motif protein 15B)
- NAXD (NAD(P)HX dehydratase)
- FRMPD1 (FERM and PDZ domain containing 1)
- CTBP2 (C-terminal binding protein 2)
- CHRDL1 (chordin like 1)
- BATF (basic leucine zipper ATF-like transcription factor)
- GATA1 (GATA binding protein 1)
- MELK (maternal embryonic leucine zipper kinase)
- CBFA2T2 (CBFA2/RUNX1 partner transcriptional co-repressor 2)
- ABCA6 (ATP binding cassette subfamily A member 6)
- NPRL3 (NPR3 like, GATOR1 complex subunit)
- APOE (apolipoprotein E)
- STK10 (serine/threonine kinase 10)
- UBQLN2 (ubiquilin 2)
- GMNN (geminin DNA replication inhibitor)
- SMNDC1 (survival motor neuron domain containing 1)
- SOX11 (SRY-box transcription factor 11)
- LMO4 (LIM domain only 4)
- TBC1D9B (TBC1 domain family member 9B)
- REEP4 (receptor accessory protein 4)
- CLEC4A (C-type lectin domain family 4 member A)
- GAPDH (glyceraldehyde-3-phosphate dehydrogenase)
- BHLHE40 (basic helix-loop-helix family member e40)
- ATXN2L (ataxin 2 like)
- GNB5 (G protein subunit beta 5)
- ASMTL (acetylserotonin O-methyltransferase like)
- DLGAP4 (DLG associated protein 4)
- PPIA (peptidylprolyl isomerase A)
- RRP8 (ribosomal RNA processing 8)
- CA14 (carbonic anhydrase 14)
- PPP2R5D (protein phosphatase 2 regulatory subunit B'delta)
- ATP2B1 (ATPase plasma membrane Ca2+ transporting 1)
- PTK2B (protein tyrosine kinase 2 beta)
- KCNK5 (potassium two pore domain channel subfamily K member 5)
- MIA2 (MIA SH3 domain ER export factor 2)
- IL22RA1 (interleukin 22 receptor subunit alpha 1)
- ATAD2 (ATPase family AAA domain containing 2)
- FBXL12 (F-box and leucine rich repeat protein 12)
- CYP2W1 (cytochrome P450 family 2 subfamily W member 1)
- SLC27A3 (solute carrier family 27 member 3)
- NPEPL1 (aminopeptidase like 1)
- TRIM13 (tripartite motif containing 13)
- GYS1 (glycogen synthase 1)
- CEP68 (centrosomal protein 68)
- CEP72 (centrosomal protein 72)
- ABCA5 (ATP binding cassette subfamily A member 5)
- AMOT (angiomotin)
- HSPA1L (heat shock protein family A (Hsp70) member 1 like)
- HNRNPA3 (heterogeneous nuclear ribonucleoprotein A3)
- AMACR (alpha-methylacyl-CoA racemase)
- DSG2 (desmoglein 2)
- ADH5 (alcohol dehydrogenase 5 (class III), chi polypeptide)
- CLU (clusterin)
- CDHR1 (cadherin related family member 1)
- LSM14A (LSM14A mRNA processing body assembly factor)

Down-regulated or lower (49):
AAK1, ABHD2, AMBN, ANXA11, ARL1, ASGR1, ATP6V1D, ATP8B4, C2orf72, CAPNS1, CAPRIN1, CAT, CCNC, CCT5, CD164, CENPA, CES3, CNOT4, COL5A1, CUL4A, DAXX, DBR1, DEGS1, DRAP1, DUSP3,
DUSP4, DYRK1A, EED, EIF4EBP1, FERMT2, FH, FOLH1, GFI1B, GRK3, GUCY1A2, IFRD1, JMJD6, KIFBP, NET1, OXCT1, PAFAH1B3, RETREG2, SACK1E, SFN, STAT5B, TGFBR2, TIMM17B, TUBB6, ZNF365
